Screen: Increased resistance to toxin in K-562, Ricin 0.25 ng/mL
Species: Homo sapiens
Database: BioGRID ORCS
Description: Phenotypic readout: cell proliferation|authors used a cut-off of FDR<= 10% to determine significance
Cells: K-562 (Chronic Myeloid Leukemia Cell Line)
Setup: Toxin Exposure, 14 Days, Ricin 0.25 ng/mL
Phenotype: response to toxin
Library: Bassik Human CRISPR Knockout Library (CRISPRn, knockout, Cas9)
Format: Pool, positive selection
Genes scored: 20440
Analysis: CasTLE
Study: Morgens DW (2017), PMID 28474669

Hits (894):
GALE, SLC35A2, GFUS, GMDS, MGAT1, MGAT2, HSP90B1, SLC35C1, SEC23B, UGP2, PMM2, NPRL2, DOLPP1, VPS54, RAB1A, TARDBP, ALG6, DHRSX, ALG8, SAR1A, RP11-468E2.2, ERP44, TAPT1, IGF2R, TRAPPC13,
RAB1B, SEC23IP, ASTE1, GET4, SEC24C, NPRL3, PIK3C3, R3HDM4, SPPL3, FAM91A1, WDR11, VPS45, SCAF8, SEC31A, QSOX2, FUT4, ALG5, CARM1, GOSR2, TRAPPC4, SLC39A3, HDAC8, HSPA13, SEC16A, SLC39A9,
NF1, TRAPPC2L, B4GALT1, TRAPPC8, MAN1B1, USE1, NAGPA, VPS53, OST4, SLC39A7, DEPDC5, RABGEF1, TBL1XR1, CFAP20, MAN1A1, SAMD1, LZTR1, FURIN, ALG1, MEN1, SURF4, HDAC3, SCFD1, UBE2G2, RALGAPB,
CNIH1, SPI1, ADNP, CAND1, AC007040.11, TBC1D23, UXS1, ST3GAL2, ALG2, MGAT5, EIPR1, FUT8, SEC24A, BAZ1A, GANAB, UBE2M, TRAPPC11, MAN2A1, TRAPPC12, XPNPEP1, PIK3R4, USO1, GOSR1, SUCO, SPRED2,
IGF2BP1, CLEC16A, CUL5, TRAPPC5, ARL5A, LPAR5, ARFGAP2, TM9SF2, C1GALT1, RAB2A, STT3A, MBNL1, ARF1, UBE2J1, EED, NONO, SLC16A1, SYVN1, C17orf75, MOGS, SYAP1, ST3GAL4, SEC62, GDI2, IPO5,
KMT2A, ACLY, MORC2, RABL3, RAB14, CTBP1, TRAPPC3, ANKRD52, ELAVL1, ARIH2, SLC33A1, GET1, EP300, OSTC, BSG, CLPTM1L, CTD-2132N18.3, HDLBP, GPS2, KHSRP, RFT1, SEC24B, TRAPPC1, CBL, ACACA,
LIN28B, STAG2, TSC1, ALG10B, TM9SF4, NCOR1, TM9SF1, USP24, RICTOR, AP3B1, GOLGA1, RAD54L2, CANX, AP1G1, BIRC6, DCAF7, MLST8, B3GNT2, PAQR3, DAZAP1, VPS52, SMCHD1, EZH2, ING5, SLC35H1,
TMED5, BMI1, TGFBRAP1, SNAP29, SFPQ, SAMD4B, AGPS, IGF1R, KDM3B, LOC7795, FBRS, USF2, PREB, MTF2, SLC30A5, CDC50A, TMED9, TECR, SLC35A3, CCDC126, HACD2, CHRAC1, FAM3C, PDPK1, VPS51,
RSBN1L, TIPRL, B4GALT5, MMD, PSIP1, RLF, MAP4K5, NSUN2, DGKD, MAPKAP1, RIC8A, TMEM165, SDF4, STEEP1, METAP2, WDR59, ARL5B, USP7, HNRNPD, ARID1A, SLC38A10, CALU, MBTD1, GOLT1B, ILF3,
PITPNB, MARK2, RP11-894J14.5, TCF3, SNX3, POLE3, TSC2, ZNF326, PCGF1, CCNQ, GET3, UBR4, VPS39, SPOP, TAF12, SMAD4, ELMO2, CDYL, ATP13A3, GCNT2, EIF4B, FAM20B, NOL4L, SHMT2, KAT7,
UBL7, KCTD5, BCLAF1, STX16, RGPD3, GPHRB, WASHC5, CCDC134, CABIN1, AAR2, DGCR2, COG6, FBXO8, SYT11, PMVK, FOXL2, BCL2L1, PI4KB, ZNF217, ATG9A, PLEKHA1, KEAP1, BEND3, AP1S1, AMBRA1,
VPS11, CCDC116, HIC2, ATRX, KIAA2013, HEATR5B, DENND6A, RNF126, SUPT7L, MGAT3, NBAS, DDA1, TSSK2, SEPHS1, KDELR2, TIAL1, HIKESHI, DOCK2, CUL4A, GP1BB, DYNLL1, MTHFD1L, DAD1, KLF16, UQCR10,
USF1, ASB7, ALG10, DENND1A, MNT, DENND4C, TRAPPC2B, SEPTIN5, SZT2, RABEP1, SETD1B, VPS8, AKT2, RABIF, CLASRP, SHOC2, EPC2, GLB1L2, IGLV3-19, IGLV3-12, PI4K2B, BLTP1, GPATCH8, VPS41, COPG1,
SCYL3, KCMF1, VPS50, TM9SF3, PTEN, BHLHE40, SLC35E1, SUZ12, TRIM71, DOLK, ITGBL1, SLC35G6, CDK15, ZDHHC17, SPCS3, SCARF2, ELOVL5, SEL1L, JKAMP, SFSWAP, QRICH1, SP3, KHDRBS1, DDX17, PSMD7,
AP1M1, VPS18, DNAJC8, SLC25A32, SETD1A, STX5, VPS33B, ACTB, UPF1, HSP90AB1, CBFA2T3, P4HA3, RREB1, RAB6A, USP14, ALG11, SEC11A, ZNF699, VPS16, EIF4G1, WDR89, RAB5A, WDR26, TNPO1, SPEN,
MTHFS, RABEPK, FKBP1A, NAA10, YIPF5, H2BC1, PCGF3, KLHL22, ADAD1, VTI1A, IGLJ1, USP48, SEC23A, ENDOU, CSNK2A1, PRKAB2, PRAME, BRD2, MED13, C1GALT1C1, CNOT1, COG1, FBXO22, CLINT1, CLTA,
SRSF6, UBE2F, UBE4A, FASN, FZR1, TGFBR1, DENR, PBX2, RAB6C, ATG5, GNPTG, SLC10A2, UPF3B, DGCR6L, TFAP2B, DGCR8, AIFM3, ADIPOR2, B3GNT5, NSMAF, GRB10, SPCS1, HK2, BCORL1, CRKL,
PDGFRA, ARGLU1, COG3, VDAC2, KLHL11, UVRAG, HECTD1, CHRNA6, MYL6, CAMLG, H3C8, GGT2P, UGT2B17, MTMR9, BECN1, MIOS, RPP25L, ZFAT, ANKRD11, UBE2Z, SLC30A6, RDX, MSL2, TANGO2, XPOT,
PPRC1, PDIA3, AL049829.1, PSMD3, TAF10, SLC30A1, API5, COG7, GOLIM4, HOMEZ, MCL1, RNF145, RBSN, S100A4, HOXB9, AP3D1, ZFPM1, ST6GALNAC1, PAPOLA, SRSF10, CTC-429P9.4, ZFAND5, CERT1, THUMPD1, TMEM230,
MAL2, AASS, RPS25, RERE, COPS7B, ST6GAL1, NUTF2, PIK3CA, ASB15, YBX1, USP17L19, ARHGAP40, G3BP1, RNF25, TPTE, BRD3, RP11-244H3.4, TMEM147, MEX3B, ELK1, SFXN1, CDK5, APLP2, LARP7, ALG12,
AZIN1, LEMD3, PLAU, GIT2, SAR1B, ATMIN, PIAS1, BET1L, PAGR1, BTBD7, MTHFD2, TMED2, ELF2, BBOX1, RILP, KLHL17, AP1B1, NUP98, NOLC1, TRMT11, FRK, SERPIND1, TOP3B, YKT6, GNPTAB,
PEX7, B4GALT3, RPL36AL, ZNF296, ESCO2, DDX42, PLRG1, GMPPB, DDOST, SCRN1, RUSF1, NFIC, ATP6V0D1, HMGCR, EGR1, RP11-51F16.8, PAFAH1B2, TGIF2-RAB5IF, RP11-51L5.7, CSTF2, USP41P, MYOC, PQBP1, YPEL5, CYP2U1,
MTF1, P2RX6, CLPTM1, CDK10, METTL23, ATP8B2, ENGASE, KCNMB3, CHMP7, TTC14, RAD21, CA5A, COPS8, TBC1D24, CREBBP, ING3, SLC5A6, AC006455.1, CPD, FAM25G, MSL3, FBXO3, CCDC71, MED15, NAA35,
TPRA1, OAZ1, USP32, KAT6A, SQLE, KRAS, SPSB3, S100A10, TREML2, MEIS1, TMPRSS11B, GPI, VIPAS39, UBQLN2, RTN4R, PLEKHH3, UHMK1, CUX1, EPX, STK35, RBM38, PSMB9, JTB, SAFB, UBE2D1,
AIF1L, HNRNPLL, FOXN2, SMIM19, THAP7, CUL3, BRPF3, DICER1, IGLV1-44, HNRNPR, CLCN3, CCNC, TACR2, KDSR, MRPL44, ATG10, KMT5C, BMPR1B, PDHA2, DRG2, TCTA, OTUD4, PRKDC, RP11-512M8.5, CD276,
SNX27, UQCC3, IGLV1-47, IGLV3-10, PDXK, THAP6, ARVCF, SPRYD7, NUP58, FBXL17, OR1E1, WWOX, TCF4, TUBA3C, INTS6, CNPPD1, DHDDS, SESN2, SCRIB, COL5A2, MAX, FLJ20306, SLC7A4, PPHLN1, MSI2,
GPRC6A, PTAR1, FNBP4, TXN, UBC, CDK12, IGLV8-61, IGLJ3, SENP1, ELF1, TMED7, MYO10, PAXIP1, SLC50A1, HYAL3, PPM1F, MVK, NAA50, AHSA2P, IGLV5-45, IGLV7-43, HDHD5, SLC12A4, YIPF3, MSTO1,
PLGLB2, EPHA5, MCTS1, ITFG2, ZFP36L2, SMR3B, TBCA, TADA2B, ATP1B2, DPF2, SREBF2, UBXN2B, HMBS, CAPZB, WDR24, IER2, KIF5B, YEATS4, APPL1, CDK8, FHIP2A, GCC1, IER3IP1, PACC1, PTGFR,
FAM78A, RNF175, SLC71A1, RTN4RL2, CTNNBL1, HERC3, HIGD2A, NIPBL, NLGN3, C8orf44-SGK3, SBNO1, DCK, EIF2AK3, MTA3, ESD, RBPJ, SPNS1, AGPAT1, ZC3H14, AK7, PTPN7, PSMD12, APOC4-APOC2, G2E3, NRF1,
NKTR, RBCK1, OSBPL11, EMC10, OGA, H3C15, IGLV4-69, BLMH, BANP, TBC1D22A, CBARP, ZC3HAV1L, SKI, UGT2B7, NAA38, PTGER2, ACTR1A, NOSIP, MOB1B, CCNY, EIF4E2, RTL10, RPS18, SLC1A4, ETS2,
PRSS37, SOCS5, TRAPPC2, SLC1A5, HSPA4, XKR3, ELOC, SLC25A1, UAP1, THOC6, MMP21, GABRG1, GAPVD1, TWF2, CXCL2, KMT5B, CDC25C, EEIG2, MAMDC4, CNEP1R1, KCNA1, ATP5MC3, RGPD1, ANAPC7, C1D,
HIRA, RNF7, PIAS3, FBXO28, NUDT2, WNK2, C22orf39, NUP85, SCARB2, PSMC3, IRS2, GTF2I, PCNP, SMG7, METTL5, PRKCSH, VPREB1, DUS1L, BPNT2, NCOA5, MYLK4, TET2, WDHD1, DEFB116, SZRD1,
ARFGAP1, TMEM248, SPINK2, GSE1, NOB1, PYCR1, SCFD2, ZBTB40, AMTN, RP11-160N1.10, BAZ1B, TFAP4, CBLL1, SLC39A8, ALG14, SGMS1, QKI, QTMAN, EGLN3, PSAT1, STRBP, LAMTOR3, KLB, ZMYM4, NADK2,
UBE2H, TECRL, MCM6, GLG1, RRAGC, LRFN3, NOL11, LTAP1, PTPRR, TMEM94, AC002472.13, IGLV3-1, EEF1E1-BLOC1S5, PIGU, CA6, RIPK4, IGLV7-46, SLC6A13, UNK, GYPA, PGP, PRMT3, PPIL2, RGN, MGAT4B,
ZNF143, FAR1, SPTAN1, CDKL5, CNOT4, SACK1C, SETDB1, TBC1D7, DNAJA1, PSMD11, VPS37A, EIF4E1B, FDCSP, PNKD, SPC25, MR1, CCKAR, AGFG1, TP53I11, IGLV5-37, RBP1, YIPF4, DCTD, PPEF2, SLC35A5,
TMEM163, ARHGAP42, CLTCL1, YTHDC1, EPC1, PTK2B, RPL23, SDF2L1, VDAC3, RBX1, DDX5, RASL11B, SLC38A2, LSM14B, STEAP2, ZNF281, CDS1, EXOC3L1, H4C15
